BRD-K05104363_PD-184352_HT29_24_h_0.37_um
Homo sapiens, Harmonizome dataset LINCS L1000 CMAP Signatures of Differentially Expressed Genes for Small Molecules

Set type: small molecule perturbation
Association: gene-small molecule associations by differential expression of gene following small molecule perturbation
Measurement: gene expression by L1000 assay

Increased expression (140):
- 1060P11.3
- ABCA5 (ATP binding cassette subfamily A member 5)
- ADD3 (adducin 3)
- ADH1C (alcohol dehydrogenase 1C (class I), gamma polypeptide)
- ALDH2 (aldehyde dehydrogenase 2 family member)
- ALDH5A1 (aldehyde dehydrogenase 5 family member A1)
- ALDH7A1 (aldehyde dehydrogenase 7 family member A1)
- AMACR (alpha-methylacyl-CoA racemase)
- ANK3 (ankyrin 3)
- ANXA4 (annexin A4)
- APOD (apolipoprotein D)
- ARMCX1 (armadillo repeat containing X-linked 1)
- ARMCX3 (armadillo repeat containing X-linked 3)
- ASAH1 (N-acylsphingosine amidohydrolase 1)
- ATP9A (ATPase phospholipid transporting 9A)
- BASP1 (brain abundant membrane attached signal protein 1)
- BEX1 (brain expressed X-linked 1)
- BIRC3 (baculoviral IAP repeat containing 3)
- BNIP3L (BCL2 interacting protein 3 like)
- BTN3A2 (butyrophilin subfamily 3 member A2)
- C1RL (complement C1r subcomponent like)
- CAT (catalase)
- CD24 (CD24 molecule)
- CDH1 (cadherin 1)
- CFB (complement factor B)
- CFD (complement factor D)
- CLCA1 (chloride channel accessory 1)
- CXADR (CXADR cell adhesion molecule)
- DDAH2 (DDAH family member 2, ADMA-independent)
- DDX17 (DEAD-box helicase 17)
- DDX60 (DExD/H-box helicase 60)
- DECR1 (2,4-dienoyl-CoA reductase 1)
- DEFB1 (defensin beta 1)
- DNAJB2 (DnaJ heat shock protein family (Hsp40) member B2)
- EFNA1 (ephrin A1)
- ELF3 (E74 like ETS transcription factor 3)
- EPB41L4B (erythrocyte membrane protein band 4.1 like 4B)
- ERBB3 (erb-b2 receptor tyrosine kinase 3)
- F13A1 (coagulation factor XIII A chain)
- FAM13A (family with sequence similarity 13 member A)
- FCGBP (Fc gamma binding protein)
- FGFR2 (fibroblast growth factor receptor 2)
- FLRT3 (fibronectin leucine rich transmembrane protein 3)
- FOLR1 (folate receptor alpha)
- FOXO3 (forkhead box O3)
- FOXO4 (forkhead box O4)
- FUCA1 (alpha-L-fucosidase 1)
- GALNT12 (polypeptide N-acetylgalactosaminyltransferase 12)
- GRAMD2B (GRAM domain containing 2B)
- GRN (granulin precursor)
- GSN (gelsolin)
- H2AC6 (H2A clustered histone 6)
- H2BC5 (H2B clustered histone 5)
- HERC6 (HECT and RLD domain containing E3 ubiquitin protein ligase family member 6)
- HLA-B (major histocompatibility complex, class I, B)
- HLA-E (major histocompatibility complex, class I, E)
- HLA-F (major histocompatibility complex, class I, F)
- HLA-G (major histocompatibility complex, class I, G)
- IDH1 (isocitrate dehydrogenase (NADP(+)) 1)
- IFI27 (interferon alpha inducible protein 27)
- IFI44L (interferon induced protein 44 like)
- IFI6 (interferon alpha inducible protein 6)
- IFIH1 (interferon induced with helicase C domain 1)
- IFIT1 (interferon induced protein with tetratricopeptide repeats 1)
- IRF7 (interferon regulatory factor 7)
- ISG15 (ISG15 ubiquitin like modifier)
- ITM2A (integral membrane protein 2A)
- ITM2C (integral membrane protein 2C)
- KLF5 (KLF transcription factor 5)
- MAGEA3 (MAGE family member A3)
- MAGED2 (MAGE family member D2)
- MATN2 (matrilin 2)
- MBTPS1 (membrane bound transcription factor peptidase, site 1)
- MVP (major vault protein)
- MX1 (MX dynamin like GTPase 1)
- MX2 (MX dynamin like GTPase 2)
- N4BP2L1 (NEDD4 binding protein 2 like 1)
- NAP1L3 (nucleosome assembly protein 1 like 3)
- NBR1 (NBR1 autophagy cargo receptor)
- NUPR1 (nuclear protein 1, transcriptional regulator)
- OAS1 (2'-5'-oligoadenylate synthetase 1)
- PBLD (phenazine biosynthesis like protein domain containing)
- PBXIP1 (PBX homeobox interacting protein 1)
- PDGFC (platelet derived growth factor C)
- PHF20 (PHD finger protein 20)
- PHYH (phytanoyl-CoA 2-hydroxylase)
- PIK3IP1 (phosphoinositide-3-kinase interacting protein 1)
- PLBD1 (phospholipase B domain containing 1)
- PLCB4 (phospholipase C beta 4)
- PLEKHB1 (pleckstrin homology domain containing B1)
- PPFIBP2 (PPFIB scaffold protein 2)
- PPIC (peptidylprolyl isomerase C)
- PROS1 (protein S)
- PRSS8 (serine protease 8)
- PRUNE2 (prune homolog 2 with BCH domain)
- PSMB8 (proteasome 20S subunit beta 8)
- PTPRK (protein tyrosine phosphatase receptor type K)
- QPRT (quinolinate phosphoribosyltransferase)
- RAB40B (RAB40B, member RAS oncogene family)
- RAB4A (RAB4A, member RAS oncogene family)
- RAP1GAP (RAP1 GTPase activating protein)
- RARRES1 (retinoic acid receptor responder 1)
- RETREG1 (reticulophagy regulator 1)
- RNF128 (ring finger protein 128)
- RSRP1 (arginine and serine rich protein 1)
- SCCPDH (saccharopine dehydrogenase (putative))
- SCPEP1 (serine carboxypeptidase 1)
- SDC4 (syndecan 4)
- SELENBP1 (selenium binding protein 1)
- SELENOP (selenoprotein P)
- SEMA5A (semaphorin 5A)
- SESN1 (sestrin 1)
- SH3BGRL (SH3 domain binding glutamate rich protein like)
- SIDT2 (SID1 transmembrane family member 2)
- SLC26A3 (solute carrier family 26 member 3)
- SLC35E2B (solute carrier family 35 member E2B)
- SNX2 (sorting nexin 2)
- SOX4 (SRY-box transcription factor 4)
- SPINK1 (serine peptidase inhibitor Kazal type 1)
- STXBP1 (syntaxin binding protein 1)
- SUCLG2 (succinate-CoA ligase GDP-forming subunit beta)
- SULT1A1 (sulfotransferase family 1A member 1)
- SULT1C2 (sulfotransferase family 1C member 2)
- TM7SF2 (transmembrane 7 superfamily member 2)
- TOX (thymocyte selection associated high mobility group box)
- TP53TG1 (TP53 target 1)
- TPD52L1 (TPD52 like 1)
- TSC22D3 (TSC22 domain family member 3)
- TSPAN3 (tetraspanin 3)
- TTC3 (tetratricopeptide repeat domain 3)
- TUSC3 (tumor suppressor candidate 3)
- TXNIP (thioredoxin interacting protein)
- UCP2 (uncoupling protein 2)
- VDAC1 (voltage dependent anion channel 1)
- VPS13B (vacuolar protein sorting 13 homolog B)
- VWA5A (von Willebrand factor A domain containing 5A)
- WDTC1 (WD and tetratricopeptide repeats 1)
- YPEL5 (yippee like 5)
- ZBTB10 (zinc finger and BTB domain containing 10)
- ZKSCAN1 (zinc finger with KRAB and SCAN domains 1)

Decreased expression (83):
- TRIP13 (thyroid hormone receptor interactor 13)
- NOP16 (NOP16 nucleolar protein)
- SYNCRIP (synaptotagmin binding cytoplasmic RNA interacting protein)
- CENPU (centromere protein U)
- MCM10 (minichromosome maintenance 10 replication initiation factor)
- PUM3 (pumilio RNA binding family member 3)
- PLP2 (proteolipid protein 2)
- CXCL8 (C-X-C motif chemokine ligand 8)
- SQOR (sulfide quinone oxidoreductase)
- SEH1L (SEH1 like nucleoporin)
- POLE2 (DNA polymerase epsilon 2, accessory subunit)
- ODC1 (ornithine decarboxylase 1)
- PHLDA2 (pleckstrin homology like domain family A member 2)
- NCAPH (non-SMC condensin I complex subunit H)
- SRM (spermidine synthase)
- ZDHHC6 (zDHHC palmitoyltransferase 6)
- TMEM158 (transmembrane protein 158)
- ABCE1 (ATP binding cassette subfamily E member 1)
- DTL (denticleless E3 ubiquitin protein ligase adapter)
- CDC25A (cell division cycle 25A)
- NPTX2 (neuronal pentraxin 2)
- EREG (epiregulin)
- FOSL1 (FOS like 1, AP-1 transcription factor subunit)
- ORC6 (origin recognition complex subunit 6)
- IER2 (immediate early response 2)
- GALNT14 (polypeptide N-acetylgalactosaminyltransferase 14)
- CDC45 (cell division cycle 45)
- CCNA2 (cyclin A2)
- SKP2 (S-phase kinase associated protein 2)
- CHN1 (chimerin 1)
- PAICS (phosphoribosylaminoimidazole carboxylase and phosphoribosylaminoimidazolesuccinocarboxamide synthase)
- MMP9 (matrix metallopeptidase 9)
- PTGS2 (prostaglandin-endoperoxide synthase 2)
- SNRPB (small nuclear ribonucleoprotein polypeptides B and B1)
- NPM3 (nucleophosmin/nucleoplasmin 3)
- FOSB (FosB proto-oncogene, AP-1 transcription factor subunit)
- NOLC1 (nucleolar and coiled-body phosphoprotein 1)
- PLK1 (polo like kinase 1)
- DHRS2 (dehydrogenase/reductase 2)
- BOP1 (BOP1 ribosomal biogenesis factor)
- SERPINE2 (serpin family E member 2)
- LTF (lactotransferrin)
- AURKA (aurora kinase A)
- RAPGEF5 (Rap guanine nucleotide exchange factor 5)
- NETO2 (neuropilin and tolloid like 2)
- RRM2 (ribonucleotide reductase regulatory subunit M2)
- AEBP1 (AE binding protein 1)
- AKR1B1 (aldo-keto reductase family 1 member B)
- HMGCS1 (3-hydroxy-3-methylglutaryl-CoA synthase 1)
- CDC6 (cell division cycle 6)
- PPAT (phosphoribosyl pyrophosphate amidotransferase)
- GAL (galanin and GMAP prepropeptide)
- OIP5 (Opa interacting protein 5)
- EDEM1 (ER degradation enhancing alpha-mannosidase like protein 1)
- DUSP6 (dual specificity phosphatase 6)
- EGR1 (early growth response 1)
- CDKN2A (cyclin dependent kinase inhibitor 2A)
- GINS3 (GINS complex subunit 3)
- AMD1 (adenosylmethionine decarboxylase 1)
- CTNNAL1 (catenin alpha like 1)
- INPP1 (inositol polyphosphate-1-phosphatase)
- UPP1 (uridine phosphorylase 1)
- YRDC (yrdC N6-threonylcarbamoyltransferase domain containing)
- CKLF (chemokine like factor)
- CBFB (core-binding factor subunit beta)
- NME1 (NME/NM23 nucleoside diphosphate kinase 1)
- MCM5 (minichromosome maintenance complex component 5)
- RGS2 (regulator of G protein signaling 2)
- GRWD1 (glutamate rich WD repeat containing 1)
- HPRT1 (hypoxanthine phosphoribosyltransferase 1)
- MCM2 (minichromosome maintenance complex component 2)
- FOXM1 (forkhead box M1)
- AREG (amphiregulin)
- GINS2 (GINS complex subunit 2)
- MCM4 (minichromosome maintenance complex component 4)
- PHLDA1 (pleckstrin homology like domain family A member 1)
- AGTR1 (angiotensin II receptor type 1)
- FEN1 (flap structure-specific endonuclease 1)
- SDF2L1 (stromal cell derived factor 2 like 1)
- MCM7 (minichromosome maintenance complex component 7)
- IER3 (immediate early response 3)
- DDX21 (DExD-box helicase 21)
- HMGB2 (high mobility group box 2)
